# CPC004 HA1E 6H-methyl 2,5-dihydroxycinnamate-10.0

Organism: Homo sapiens
Source: Enrichr library LINCS L1000 Chem Pert
Set type: genes differentially expressed after treatment with a drug or compound
Resource: https://clue.io/

Up-regulated or higher (77):
ABHD5 ADGRB1 AGRN ALDOB ALG12 ALPG AMZ2 ANKRD12 APEH ARTN ASMT ATAD2 ATP6V0C ATP6V1D ATXN7L1 AZI2 B3GALT1 BABAM2 BAHD1 BHLHE40 BNC2 BRWD1 BSPRY C2CD5 C5
CACYBP CASKIN2 CASP6 CCDC144A CCR3 CD81 CDHR1 CEP97 CGGBP1 CIB2 CLCNKB CLN3 CRB1 CRISP3 CXCR1 CYP17A1 DICER1 DNAH3 EED EP300 ERG ERGIC3 ERLIN1 GNRHR GOLGA2
GRID2 HDGFL3 HNRNPM HSD17B12 HSP90B1 HSPH1 IGHM MELK MNAT1 NREP OLFML2B PLS1 POLD4 PTK2B RETREG2 SDHB SPPL2B SYNGR3 TATDN2 TDRD3 TFDP1 UTP25 ZNF783 ZNF79 ZNHIT2
ZNHIT3 ZNHIT6

Down-regulated or lower (60):
ADGRL4, AGK, ALDH7A1, ARID5B, ART1, ASS1, ATP2B1, ATP2B3, ATP5F1D, ATP6V0A1, ATXN10, BTD, CHRNA3, CILP, COL4A3, COPS7B, COPS8, COPZ1, COX7C, CPA2, DECR2, DEFB1, EPS8L2, EYA2, FAM120A,
FOXM1, GMFB, GRN, HBS1L, HSPG2, ID4, IFT74, IGHM, ITPR1, KCND3, KLK13, KNG1, MVB12B, NPDC1, NPEPL1, NPHP4, NUDT21, PIGF, PKLR, PROM1, PSMD9, PYY, REEP4, RNH1, RPA1,
RREB1, SHTN1, TCF12, TM4SF1, WNT7A, WSB2, XBP1, ZNF132, ZNF821, ZNF83
